Egfr Downregulates K-Ras Mutated GSE113146 1
Mus musculus, Enrichr library RNAseq Automatic GEO Signatures Mouse

Study: GSE113146
Set type: genes differentially expressed between conditions of a GEO RNA-seq study

Up-regulated or higher (250):
Abat, Abca1, Abcc1, Acsbg1, Acsl4, Adam22, Adamts14, Adamts4, Adamts9, Adarb1, Adcyap1r1, Aebp1, Ahcy, Ahcyl, Ak1, Ak4, Akap12, Aldh1a2, Angptl4, Ank1, Apol9a, Apol9b, Arap2, Arhgap18, Arhgap6,
Arhgdib, Arl4c, Atp1a3, Atp2b4, B4galt5, Bcl2l11, Bcl3, Bmp1, Bmp2k, Bmper, C1qtnf1, C1s1, C3, Caprin2, Cblb, Ccbe1, Ccl2, Ccl6, Ccl7, Ccl9, Ccnd2, Cd44, Cd47, Cd53, Cdc42bpa,
Cdh11, Cdh3, Cebpb, Cebpd, Clic1, Col16a1, Col3a1, Col4a1, Col5a3, Cp, Cpxm1, Crb2, Creb3l1, Creb3l2, Csf2rb, Cyria, Dab2, Dbn1, Dcbld2, Ddit4, Des, Dhx40, Dlg4, Dock5, Dpy19l1,
Dusp5, Dusp6, Dyrk3, Eda2r, Efna5, Egfr, Egln3, Enc1, Ephb2, Ermp1, Ern1, Etfbkmt, Etv4, Etv5, Fam162a, Fam78b, Fbln2, Fkbp10, Gab2, Gabra3, Gas1, Gata4, Gdf6, Gfpt2, Ggta1,
Gm15280, Gm16867, Gm8113, Gm8730, Golm1, Gpi1, Gpnmb, Gpr153, Gpr39, Gpr88, Gprc5b, Gvin2, H6pd, Hbegf, Heg1, Hif1a, Hmga2, Hs3st1, Igfbp3, Il18rap, Il1r1, Il1rap, Il4ra, Inf2, Irf2bp2,
Itga2, Itga5, Itgb2, Ivl, Jag1, Kiz, Lama4, Lamb1, Lgals1, Lifr, Loxl2, Maged2, Man2a1, Map4k4, Marcks, Marcksl1, Mast4, Mbd1, Mdm2, Medag, Meis1, Meis2, Mex3a, Mgat5, Mmp10,
Mmp14, Mmp2, Mmp3, Mtap, Mxra8, Myrf, Ncam1, Nedd4, Neu3, Nfe2l2, Nfkbiz, Nid1, Nkain1, Nlgn2, Nod1, Nrip1, Nxn, Nxph1, Olr1, Osmr, Pabpc1, Palld, Pcdh10, Pcdh11x, Piezo2,
Pkm, Plat, Plin2, Plod2, Plscr1, Plscr2, Pml, Ppp1r3a, Prag1, Prdx1, Ptgis, Ptk2b, Ptpn13, Ptprd, Ptprn, Pxdn, Raph1, Rbp1, Rcn3, Rgs4, RP24-560O24.2, Rph3a, Saa3, Sardh, Sdc4,
Serpinb1a, Spp1, Shc1, Shroom2, Sik2, Sipa1l2, Slc16a2, Slc16a3, Slc2a1, Slc39a10, Slc7a2, Slit3, Smad3, Smim3, Smtn, Smurf2, Soat1, Socs3, Sox12, Sox4, Speg, Spred3, Spry2, St3gal2, Star,
Steap1, Steap2, Steap4, Sting1, Stk10, Sulf2, Tcirg1, Tgfb3, Tgfbr3, Tnc, Tnfrsf23, Trf, Txnip, Ugt1a7c, Unc5b, Vcam1, Vcan, Vmn1r-ps128, Wnt2, Wnt5a, Wt1, Zcchc24, Zeb2, Zfpm2, Zyx

Down-regulated or lower (250):
Sorbs2, Cdh1, Eya2, Arhgef26, Ceacam1, Krt17, Hs6st1, Aqp5, Krt80, Bcam, Fxyd6, Wnt9a, Pkp3, Dag1, Nedd9, Lamb3, Tacstd2, Hck, Slc6a14, Asah1, Ctsh, Ece1, Dusp1, 4930523C07Rik, Slc22a23,
Pkhd1, Nckap5, Pcdh1, Glis2, Ap1s3, Jph2, Thbs1, Lmo7, Wwc1, Sfn, Magi3, Ager, Grem1, Enah, Cytip, Tspan15, Map2, Tspan8, Rflnb, Il18r1, Unc13d, Cck, Nav2, Emp1, Wipf3,
Paqr8, Spint1, Scnn1g, Tgm2, Prkci, Ildr1, Prex2, Spint2, Iqsec1, Edn1, Ccn2, Enpp5, Npr3, Rassf8, Lamb2, Lamc2, Cdc42bpg, 2900026A02Rik, Dnal1, Adgrg1, Mmp11, Sftpd, Serpinb9, Sh3bgr, Cacul1,
Atp9a, Map6, Cgn, Akap5, Itga9, Otud7b, Rasl11b, Shroom4, Dlc1, Tmprss2, Samhd1, Trim16, Colgalt1, Sema3b, Sh2d4a, Ccn1, Rab11fip1, Icam1, Cmtm4, Bex3, Gramd2a, Ltbp1, Agrn, Ly6c1, Mal,
Tgfb2, AI661453, Rin2, Vegfa, Pmp22, Grb14, Mcam, Slco3a1, Rassf3, Fhl1, Sh3rf2, Itgb3, Anxa3, Nt5e, Clic5, Ndst1, Aldh1a1, Popdc2, Lratd2, Lurap1l, Cd109, Igf2r, Cldn18, Fuca2, Dennd3,
Cyb561, Scnn1a, Dusp7, Limch1, Krt19, Gprc5a, Lgmn, Cadm1, Myo5b, Krt7, Sorl1, Retreg1, Hyal1, Mfsd2b, Igfbp2, Lox, Cables1, Papss2, Cnn1, Wwc2, Epn3, Nebl, Col4a3, Esm1, Fgf13,
Timp2, Gadd45g, Nrbp2, Satb1, Fam174b, Prkar1b, Fads3, Pygb, Als2cl, Nkx2-1, Pmaip1, Prkar2a, Scnn1b, Ptprf, Lsr, Cdc42ep3, Epb41l5, Itpkb, Cd74, Adgrg6, Ptprb, Ankrd23, Glipr1, Osbpl3, Flrt3,
Klhl30, Cltb, Clstn1, Atp11a, AI593442, Serpinb9b, Nectin3, Irf6, Hspb7, Col4a4, Entrep1, Ntn4, Crip2, Tmem43, Myo1c, Arhgef16, Tmem37, Mfge8, Oxct1, Myh14, Tceal9, Gadd45b, Tmbim1, Synpo2, Amot,
Myl12b, Pdgfb, Pdgfa, Paqr7, Susd2, Spock2, Ccdc88c, Slc6a6, Nrg1, Mtus1, Eps8l2, Hopx, Itgb6, Sox11, Esrp1, 2310022B05Rik, BC067074, Ckmt1, Klhdc8a, Lmod1, Mab21l4, Lrrc32, Psca, Wnt11, Dstn,
Shtn1, Plxna1, Emp2, Kcnk1, Clcn5, Capza1-ps1, Acta1, Dsp, Ctnna1, Cd55, Csrp1, Mal2, Fbln5, Ptprj, Hs2st1, Sort1, Llgl2, Arhgef18, Pard6b, Kif1a, Endod1, Dsg2, Ctr9, Ndnf, Clip4
